Organism: Homo sapiens
Source: Harmonizome dataset LINCS L1000 CMAP CRISPR Knockout Consensus Signatures
Set type: gene perturbation
Association: gene-gene associations by differential expression of gene A following perturbation of gene B
Measurement: gene expression by L1000 assay

Increased expression (250):
MAP7, DNAJA3, CLU, USP7, CXCL14, VCAM1, JCHAIN, NNMT, SLC26A2, CXCL9, MBL2, AKR7A2, ENPP1, JMJD6, GGH, RHOBTB3, TM9SF3, MXRA7, GREM1, CXCL12, C1R, RGS1, CTSK, ZNF160, CXCL13,
C1S, LUM, PDGFRL, SLC7A5, EPHB2, TOB1, DCN, TNS3, ATP8B1, DSE, IL7R, GAS1, PDGFRA, ABCA2, FBXW12, GPX1, SNAI2, EIF5A, AKR7A3, GALNT1, SIK1, COL11A1, CXCL10, RAPGEF2, EFNB2,
NTRK2, CPS1, SLC38A1, REEP1, NR2F1, MICAL2, LRRC15, GUSBP3, ASPN, HAUS2, PLXNC1, CRISPLD2, SCUBE2, GNG11, LOXL2, FOXF1, ENTPD4, MBD1, FRZB, MMP9, IKZF1, FGFR1, KLHL21, ZNF264, BBX,
TECR, PACSIN2, SARAF, LTBP2, CST7, SLC16A6, TPD52, SOCS2, PTP4A2, PCK1, CGA, NOTCH2NLA, S100P, PTGDS, ATP9A, IL6R, DNAJC12, CFB, DNAJB14, ACKR3, FSTL1, TNFAIP6, COL3A1, SLC39A14, COL6A2,
ARL6IP1, DNASE1L3, NAT1, LAGE3, TSPAN13, ZNF587, TOX3, COMP, PRDX2, LRFN4, GZMK, RAPSN, NBL1, PLS3, LYPLA1, HMGCS2, SIDT2, CDIPT, SEMA4C, NID2, HMGB3, IL2RB, FBXO2, ZNF721, UGDH,
FASN, KCNE4, STK10, TFR2, RNF167, CHI3L1, ZEB1, LAPTM4A, PDE4D, LEPROTL1, PRR11, GARRE1, JAM3, SLC27A2, HMGN5, FAM13B, WIPF1, PHACTR2, SLC20A1, GZMA, TCF7, ETS2, ATMIN, CDKN1B, MAF,
SLC30A1, MCOLN1, IFNAR2, PRKCZ, AKAP8L, LONP2, PCSK6, LYRM1, CROCCP2, UGT2B15, CBR4, ADIRF, COL6A1, CLGN, TMEM14A, COL8A2, DCXR, SLC35D1, PLEKHM1, CCL19, SH3BP4, SLC39A8, ITGAV, HELLS, TMEM158,
AUTS2, RUNX3, FAM8A1, CNOT7, MED13L, DIP2A, SLC22A1, DGKZ, STAG2, CHAC1, AQP3, GZMB, CCR5, GPAA1, LSM5, LGALS3BP, KANK1, ERLIN2, NUCKS1, FERMT2, NR2F6, SPARCL1, EPHX1, ACAA2, PON2,
BMI1, ADRA2A, HSD17B6, CERK, SLC75A1, ANGPTL2, SDC1, EVA1B, ISYNA1, CSTF2T, DVL1, TAGLN, VAMP1, ADH1C, PAFAH1B3, PTGES, PHF20, SRD5A1, KLRK1, PHTF2, ADCY9, DEGS1, SPCS3, ZNF652, PGAM1,
THY1, UGT2B17, FCGR3B, RAPGEF5, TMEM184B, FYB1, IKBKE, ZBTB20, SFXN3, HGSNAT, KAZN, KIAA0232, DDHD2, HNRNPL, RETREG2, MAZ, AMPD3, YTHDF1, STAB1, SMC5, EPYC, GUCY1A1, XYLT1, BANP, RAP2A

Decreased expression (250):
TACSTD2, SFRP1, PRAME, SLC6A14, CSTA, TGM2, ANXA3, TSPAN1, DHRS9, NT5E, CNOT4, MAOA, CARMIL1, GABRP, ANXA1, TGFA, ALDH1A2, WFDC2, CD200, ANXA2P2, LAMP3, MGP, PLCB1, ANO10, KRT19,
EMX2, FGD6, ARG2, H1-2, FHL1, ADGRL2, CTSH, DNMT3A, F2RL1, LTF, S100A9, TGFBR2, EPCAM, CASP10, AMDHD2, ALDH1A1, SINHCAF, TPD52L1, DCBLD2, MALL, TP53I3, KCTD12, MECOM, GAPDH, DIRAS3,
TNFSF10, ARHGEF3, ITGA6, RAB25, SCEL, CD40, MMP7, GALNT12, CDH3, CXCL8, IFT57, ATG5, GSTP1, RAMP1, KRT15, BMAL2, MYL2, GUCY2C, NMD3, SELENOT, CYP4B1, RNF128, MEIS2, EDN3, EMP1,
ITGA3, NCF2, ANXA2, CYP1B1, RAB38, NPM1, SPRR3, MPZL2, TAOK3, STEAP1, AGPS, PAK1, SULT1C2, ARID4A, TM4SF1, INAVA, SERPINB7, TSPAN8, LAMC2, CRYBG1, SLC2A5, MYCN, CCND2, CCDC88A, SMAGP,
TNNC1, PEA15, FABP6, GDI2, ISG20, SERPINB2, CCL14, TTN, MYBPC1, CITED2, FERRY3, SLC7A7, CTSE, CALCRL, KPNA4, TARBP1, DES, TIMM9, MAPK14, XPO4, MSMB, SPRR1B, RGS10, EFEMP1, SCGB1A1,
VAMP8, EDN1, FERMT1, TMOD3, DEPP1, ADAM10, TREM1, SMYD2, RSL24D1, CCNB1IP1, CES1, TFPI2, CD1D, VCAN, UBASH3A, CRYAB, PDZK1IP1, CTSZ, ITGB3, NQO1, EPS8, ZNF195, FAR2, BCAT1, CDC42,
GPC3, ST14, GALNT3, ADAMTS1, PHOX2B, CXADR, B9D1, MAP3K1, CEACAM6, CLDN1, HAND2-AS1, ERBB4, RPL14, GCNT3, KRT7, EXOC5, DNAJC10, QPCT, HOXB6, CIAO3, TNF, TWSG1, MAGEA4, DLST, HSPB7,
FGFBP1, LDLR, KLK5, CDH16, PLS1, TMEM135, FLRT3, CLDN10, RTCA, GYPC, FZD6, HIPK3, DEPTOR, AOC1, DHRS3, PMAIP1, COG5, CEACAM1, GNA13, TSPAN6, B3GNT2, IFI44, HOXB7, PGC, DLAT,
DKK1, DHDDS, MYO1B, EYA2, TDRD12, AFP, TMC5, AP1S1, MDK, BEX1, AGR2, ETV5, CHRNA3, LMOD1, CCL20, HSPA8, TESC, SH3GLB1, ASRGL1, PTPRG, H2BC5, YBX3, ACP1, OLA1, LRRC42,
HACD3, NEU1, KLF6, TPTE, SSR3, ITGA4, IPO13, CTTN, ZNF165, AFF4, PLEK2, ITPR1, POSTN, COX6A2, S100A14, ANXA11, CALB1, HEBP2, REG1A, FAF1, B4GALT4, P2RX4, FOSL2, TPK1, PARL

Gene set: SOCS3
suppressor of cytokine signaling 3. This gene encodes a member of the STAT-induced STAT inhibitor (SSI), also known as suppressor of cytokine signaling (SOCS), family. SSI family members are cytokine-inducible negative regulators of cytokine signaling. The expression of this gene is induced by various cytokines, including IL6, IL10, and interferon (IFN)-gamma. The protein encoded by this gene can bind to JAK2 kinase, and inhibit the activity of JAK2 kinase. Studies of the mouse counterpart of this gene suggested the roles of this gene in the negative regulation of fetal liver hematopoiesis, and placental development. [provided by RefSeq, Jul 2008] (NCBI Entrez Gene Database, 9021)
Link: https://ncbi.nlm.nih.gov/gene/9021
